Gene list: Nfia Adipogenic Myogenic Ensure GSE130390 2
Species: Mus musculus
Database: Enrichr library RNAseq Automatic GEO Signatures Mouse
Study: GSE130390
Set type: genes differentially expressed between conditions of a GEO RNA-seq study

Up-regulated or higher (250):
4930486L24Rik Abca2 Abcb1a Ablim3 Acot9 Acsl5 Acvrl1 Adcy7 Adgb Adgrg2 Afap1l2 Afdn Aif1l Ak4 Akr1b8 Aldh3a2 Angpt4 Ankrd37 Ankrd46 Anln Anxa5 Anxa8 Apeh Arhgap27 Arhgap40
Arl2bp Atad5 Atic Atp6ap2 Avpr1a B430305J03Rik Bmp4 Bnip1 Camp Cars2 Castor1 Ccdc15 Ccdc43 Ccnb2 Ccnd1 Cd109 Cdc25c Cds1 Cebpb Ces2e Ces2g Churc1 Ckap2l Cltb Clu
Cndp2 Col18a1 Cpne8 Creg1 Crip2 Cryab Ctla2a Cyp39a1 Dclk2 Ddhd1 Dennd1b Dglucy Dhcr24 Dhrs13 Diaph2 Dsn1 Dusp3 E2f1 Lbp Ei24 Eif2b5 Eif4g3 Endod1 Eng Entpd2
Eola1 Ephb2 Ercc4 Esco2 Etv1 Exosc7 Ezr F11r F8a Fahd2a Fam110a Fam162a Fbxl2 Flt1 Fndc1 Fras1 Fstl4 Ftsj3 Gadd45a Gapdh Gch1 Gclc Gdf15 Gfod1 Gldc
Gltp Gm10163 Gm13597 Gm14760 GM42688 Gm7336 Gm7361 Gm7666 Gm904 Gm9790 Got1 Gpx3 Greb1 Grk5 Gstk1 Gtse1 H2-Q7 Hat1 Hoga1 Hspa4l Ift27 Igf2bp3 Il15ra Irak1 Jcad
Kank3 Kdr Kif18b Mpp1 Ldha Lgals3 Lgr6 Limk2 Lratd2 Lrp10 Lrrc46 Lrrc57 Lyn Mcm5 Mdm2 Megf11 Mfsd6 Miga1 Mn1 Mocos Mre11a Mtmr12 Mybl1 Myoc Nab1
Narf Nckap5 Necab3 Nfia Nherf1 Nle1 Npdc1 Npr2 Nsmce1 Ntng2 Odc1 Orm3 Osgin1 P2rx5 Pard3b Pax3 Pcdhga10 Pcna Pcolce2 Pcsk6 Pdk1 Pdxk Pgam1 Pgk1 Pif1
Pknox2 Plac9 Plcl2 Pld1 Plekha7 Plekhg1 Plod2 Plp2 Pon3 Prph Ptchd4 Tep1 Ptp4a3 Qars1 Rab32 Raet1e Ramp2 Rasgrp3 Rasl12 Recql4 Reps2 Riox2 Rnaseh2a Rogdi Rps27l
Rundc3b S100a13 S100a16 Saa4 Sat1 Scml2 Sel1l3 Serpina3n Serpine2 Sgsh Sgsm1 Slc43a2 Slc49a3 Slfn3 Snapc5 Sod3 Sp140l2 Spta1 Stat5b Steap4 Stox2 Stxbp2 Susd1 Syngr2 Synj2
Syt12 Tent5c Tex261 Tgfa Thnsl2 Tmbim4 Tmem176b Tns2 Top2a Trim14 Tspan17 Ttc39b Txndc17 Upp1 Usp24 Vars2 Vnn3 Vps36 Wdr44 Ywhae Zc3h12c Zdhhc2 Zfp750 Zgrf1 Zswim5

Down-regulated or lower (250):
Dock1, Mmp9, Cdk17, Cpxm1, Lgalsl, Agap1, Man2a2, Igf2, Map1a, Slc2a10, Eno2, Dcn, Meiosin, Hycc1, Spon2, Inhbb, Hmgb1, Tgfb1i1, Vit, Rassf2, Myl9, Nupr1, B3gnt9, Egfr, Kcp,
Lmod1, Pde8b, Actg2, Carmil3, Bmp2k, Smpd3, Cd248, Tgif2, Tle4, Mfap2, Aldh1a3, Peg10, Prrt2, Scube3, Enc1, Prss23, Efna2, Penk, Sema3b, Mgp, Tmem100, Ubfd1, Rspo2, Crabp1, Gata6,
Adam23, Qtman, Egfl6, Rtn4rl2, Dennd2a, Gpm6b, Apod, Clip2, F3, Kctd15, Mfap5, Tmem200b, Mdfi, Runx3, Tbkbp1, Matcap1, Msrb3, Efna3, Fbn2, Art3, Palm3, Daam2, Jup, Rnf144a, Ptprz1,
Adamts15, Plxnb1, Gtf2i, Gsap, Rps6ka1, Zfp629, Sparcl1, Unc5b, Sumo3, Zfp146, Fmod, Tagln, Rgs17, Ccn2, Nefm, Prrx2, Fkbp14, Abat, Fjx1, Prickle1, Galnt17, Alpl, Zfp318, Bri3bp, Igfbp3,
Flvcr2, Col11a1, Pth1r, Gcnt4, Akap12, Jph2, Tgfb1, Cdh11, Adgrl1, Ppfibp1, Notch3, Atp1b2, Maneal, Fbln7, Pdia4, Efemp1, Iqgap2, Svep1, Ncald, Slc1a6, Kif1a, Epha4, Lzts1, Runx1t1, Sema3g,
Castor2, St3gal1, Cdsn, Sh2d3c, Nt5dc2, Wnt2, Gria1, GM26602, Sgpl1, Rgs16, Cnn1, Abcc5, Zfp12, Pde4b, Arid3a, Csrnp2, Ttyh3, Actn3, Arhgap1, Enpp1, Gli2, Ikzf5, Nr2f2, Ldb2, Gm11841,
Lhfpl2, Spry1, Col6a1, Hunk, Mark1, Tnks, Zbtb47, Fbxl7, Pcdh1, Slc1a2, Tbx5, Pde4d, Ttc3, Tvp23b, Col14a1, Npr1, Pitpnc1, Oaf, Ada, Lrrc17, Plxna4, Mcoln2, Slit2, Peli2, Rab9,
Acta2, Tmem64, Slc66a2, Gramd1c, Npnt, Serpinf1, Efnb1, Gsta4, Pcdhb17, Tmsb4x, Dio3, Itga1, Sesn1, Piezo2, Slc2a13, Tbx3, Zfp383, Iffo2, Rcn3, Sox4, Wasf1, Ptn, Ccno, Pdlim1, Gpc2,
Nfatc4, Lama2, Shroom3, Igdcc4, Eml6, Tcf7l1, Prdm11, Dlk1, Zfp783, Lta4h, Lama5, Rgl1, Nynrin, Ptger4, Pdlim4, Arhgdib, Cacna1g, Dchs1, Cyth3, 5730409E04Rik, Smc1b, Syt11, Postn, Clcn2, Asphd2,
Zfp646, Spry2, Zbtb12, Col27a1, Aplp1, Net1, Ebf4, Tmem119, Podxl2, Slit3, Gas2, Rarres1, Csgalnact1, Col3a1, Pcdh18, Ctr9, Ccn3, Cnpy2, Gfra4, Gcnt2, Nipal1, Gm15280, AC152063.15, Kazn, Fbln5
